STK16 knockdown 96h PC3
Homo sapiens, Enrichr library L1000 Kinase and GPCR Perturbations

Set type: genes differentially expressed after knockdown, knockout, mutation or overexpression of the named gene
Resource: https://clue.io/

Up-regulated or higher (300):
AANAT, AARS1, ABL1, ACSBG1, ADCY9, AFDN, AGFG1, AICDA, AKAP6, ALOX12P2, ALX3, ANXA2P3, ARHGAP44, ARHGEF15, ASTN1, ATG14, ATP4A, B3GALT1, B3GALT5, BAZ2B, BBX, BCKDK, BET1, BFSP2, BLCAP,
BMP10, BPI, BTBD8, BTNL2, CACNA1G, CACNG1, CAMKK2, CANT1, CASP10, CBLB, CBLIF, CBX8, CCDC87, CD93, CDH9, CDIP1, CDK2AP2, CDK3, CDR1, CEACAM3, CEACAM4, CELF3, CFAP46, CLDN9, CLTB,
COL8A1, COQ8B, CORO1A, CRYBA1, CRYBG2, CTAGE11P, CUEDC2, CXCL2, CYLC1, CYLC2, CYP2C9, CYRIB, DCAF1, DDR1-DT, DGCR2, DIAPH2-AS1, DLGAP1, DNAI4, DOP1B, DRD2, DRD5, DYNC1LI2, E2F4, EDA, EEA1,
ELOA2, ELSPBP1, EPHA7, ERGIC3, ERLIN2, ESRRB, ETV2, FAM162A, FAM204A, FAM90A1, FBP2, FBXW4P1, FPR3, GABARAPL3, GABRA6, GARNL3, GBX1, GFRA4, GH1, GLG1, GNAT3, GRIN2B, GRIP1, GRM3, GSDMB,
H3C8, H4C6, HCG9, HDLBP, HEXA, HIP1R, HOXD12, HRH3, HRH4, HS1BP3, HSPB3, HTR4, HTR7P1, ICE1, IGFBP2, IGKV1D-8, IL1RAP, ILF3, ING4, INHBE, IQSEC2, IST1, ITSN2, KCNH6, KIAA0753,
KIAA1661, KIF25, KIR2DS3, KRTAP1-3, KRTAP2-4, LAMTOR2, LAMTOR5, LDB3, LINC00588, LOC100130331, LOC100130354, LRP2BP, MAGEB3, MAGEB4, MAGEC3, MAMLD1, MAN1B1, MAP2K7, MAPK7, MAPKAPK5, MAU2, MBTD1, MC2R, MCF2, MED25,
MEOX2, MFSD6, MGA, MGAT1, MGC13053, MIA2, MICAL2, MKRN3, MLH3, MMP27, MSRB2, MTMR10, MTNR1A, MUC2, MYH1, MYO1F, MYO7B, NAGK, NAV2, NCSTN, NDUFA2, NDUFAF5, NECTIN2, NEK11, NES,
NEU3, NEUROD2, NFATC3, NFKB2, NIPBL, NOL3, NUBP2, NUDT7, OBSCN, OCEL1, OMG, OMP, OR11A1, OR2F2, OR3A1, OR3A3, OR7C1, OTOF, P2RX6, P2RY4, PAF1, PAX4, PCDH11Y, PCDHA6, PCDHB17P,
PCDHGA11, PDCD5, PEX16, PFKFB2, PGK2, PIKFYVE, PNP, PPP1R37, PPP2R3A, PPP2R5E, PPY2P, PRAMEF10, PRKCE, PRKG1, PRKN, PRSS50, PSG2, PTPRJ, RACK1, RAD17, RAD52, RAPGEF4, REEP2, RFX3, RGS9,
RRS1, SAMD4B, SDF2, SERINC3, SHFL, SLC1A7, SLC27A3, SLC30A4, SLC4A10, SLC8B1, SMAD5-AS1, SMG7-AS1, SMIM2, SNX1, SOCS2, SOCS3, SOCS7, SOX1, SPAM1, SPATA1, SPATA2L, SPATA31C2, SPP1, SPSB3, SSUH2,
SSX7, STAM2, TAAR3P, TAF1B, TBC1D8, TBR1, TBX6, TDRKH, TECTA, TEX12, THOC1, TIMP2, TLL1, TLL2, TMEM161A, TMEM212, TNNT3, TOP6BL, TP53I11, TRADD, TRAPPC6A, TRAPPC9, TRPC1, TRPC3, TRPM1,
TRPV5, TTC38, TTLL7, TUBB7P, TUBG2, TXNIP, ULK2, UNC5B, USP32, VIL1, WDR41, WLS, XYLB, YJU2B, ZBTB7A, ZC3H7B, ZFP36, ZMAT5, ZNF157, ZNF280B, ZNF440, ZNF493, ZNF613, ZNF639, ZNF79

Down-regulated or lower (300):
ACOX2, ACVR2A, ADAM22, ADD1, AGO1, AHCYL2, ANKS1B, AOC2, AP1S1, APPL1, ARF6, ARPP19, ASCC3, ATF7, ATP2B4, ATXN7, B4GALT1, BAG5, BECN1, BIRC5, BRCA1, C1orf21, C1QL1, C2orf42, C9orf78,
CA5BP1, CAB39, CAMK2G, CAPN15, CAPZA1, CBL, CCDC9, CD320, CD6, CD8B, CDC45, CDH18, CDH20, CDK4, CEBPA, CEP76, CFAP70, CHAC1, CHEK2, CHTOP, CLASP2, CNOT1, CNOT9, CNTLN, COL18A1,
CRCP, CRYGC, CSDC2, CSTB, CTDSPL, CTF1, CTNNA2, CTNNB1, CYCS, DCAKD, DCLRE1B, DDB1, DDX23, DENND4B, DENND4C, DGKQ, DHODH, DLGAP5, DMAC2L, DMTN, DNTTIP2, DTL, EDIL3, EIF2B1, EIF3J,
EIF4B, EMC1, ENTPD2, EXO1, EXOSC2, EYA3, FAM53B, FANCI, FASTK, FBXO41, FBXO7, FGF17, FOXD2, FOXRED2, GART, GDAP2, GFOD2, GIN1, GLOD4, GMCL1, GNA12, GP6, GSTT2, GTSE1, GYPC,
H1-3, H2AZ1, HADH, HAUS5, HLA-DMA, HNRNPA0, HNRNPR, HS3ST1, HSP90AA1, HSPA4L, HYAL4, IDE, INCENP, IRS4, ISCA1, ITGB5, JADE1, JAM3, KANK2, KBTBD2, KBTBD4, KCNA4, KDELR3, KDM4C, KIF15,
KIF20B, KLHL28, KLHL29, KLRD1, KMT5B, KRT36, LBR, LBX1, LDB2, LIAS, LINC01711, LLGL1, LOC100131510, LOC79015, LPAL2, LSG1, LUC7L2, LYRM1, MAN1A2, MAP3K6, MAPK9, MATR3, MAZ, MCM2, MCM3,
MCOLN3, MED27, MEGF9, MIEF1, MKI67, MMS19, MS4A3, MTDH, MTIF2, MYLK, MYOD1, N4BP2L2, NCAPG2, NCKAP1, NCOA4, NDRG4, NEBL, NEUROD6, NFATC1, NHEJ1, NPPA, NRDC, NRF1, NUDT15, NUP43,
NUS1P3, ORC5, PADI1, PAK1, PAK4, PAN2, PCNA, PER2, PGBD5, PIGC, PIP4K2B, PIP5K1A, PISD, PITPNB, PKNOX2, PLEKHA8P1, PLK3, PMPCB, PMS2P5, POLA1, POLDIP3, POM121, POMP, PPM1G, PPP2R2D,
PPP2R5D, PRC1, PRKAG2, PROS1, PRRG2, PTPN11, PUF60, RAB5C, RABIF, RABL3, RAC1, REV1, RFC5, RMDN1, RNF7, ROPN1B, RPGR, RPL13A, RPL23AP53, RPP30, RPS20, RPS28, RRP1B, S100PBP, SAE1,
SAP18, SCAND2P, SCAPER, SCIN, SDHB, SEPTIN7, SERP1, SH3BP5, SH3YL1, SHQ1, SLC12A1, SLC13A2, SLC18A2, SLC19A1, SLC1A5, SLC35A1, SLC39A9, SLC7A6, SMAD6, SMARCA2, SMC1A, SMURF1, SNRNP27, SNRPE, SOSTDC1,
SOX4, SPINT3, SRP9, SRRM1, SRRT, SRSF2, SS18L1, SSR1, STARD8, SUPT7L, SV2A, SYNGR1, SYT2, TAF6L, TATDN2, TBC1D19, TBX10, TBX21, TCL6, TEDC2, TFR2, TGFBRAP1, TGIF2, THAP11, THRA,
TIAM1, TIMELESS, TLK1, TLK2, TNXB, TOR1AIP1, TRA2B, TRAPPC14, TSC1, TSC22D2, TSFM, TUBB, UBE3A, UCHL5, UNC45A, UNKL, WASF3, WDR77, ZAP70, ZDHHC17, ZNF318, ZNF510, ZNF592, ZNF695, ZNF8
